# Azithromycin-225 mg/kg in Water-Rat-Kidney-5d

Organism: Rattus norvegicus
Source: Enrichr library DrugMatrix
Set type: genes differentially expressed in rat or human cells and tissues after a compound
Resource: https://ntp.niehs.nih.gov/drugmatrix/

Up-regulated or higher (348):
Ccdc47, Tsc22d4, Atp6ap2, Slc7a12, Elovl1, Slc19a1, Entpd4, Pklr, Krt7, Akr1a1, Bckdhb, Kdelr1, Rnf10, Ephx2, Prph, Baz1b, Sparc, Calm3, Ctdsp1, Sec31a, Gpx3, Psenen, Atp6v0e2, Tcp1, Tsen34,
Mfn2, Kctd6, Dcph1, Pdgfa, Ezr, Arl2bp, Hbs1l, Pdia3, Atf6b, Epcam, Atrnl1, Nme1, Wdr13, Kank1, Nfib, Pnpla2, Atp6v1c1, Pi4ka, Cln6, Uba2, Oplah, LOC100125365, Sult1c2a, Psma4, Slc17a5,
Tmem150a, Aspg, Larp4b, Swi5, Coprs, Amfr, Emc10, Psmc1, Ube2z, Ggh, Ybx1, Ankrd13c, Gstp1, Ldhd, Furin, Sdhb, Tollip, Acy1, Zbtb7a, Itpa, Tmem176a, Timcc, Ctnnal1, Ppp2cb, Immt,
Eef1g, Puf60, Eef1b2, Uap1l1, Nrbp2, Tff3, Nob1, Ndufaf8, Tns1, Camta2, Cdv3l1, Sf3b2, Slc3a1, Fkbp5, Cyp51, Gbe1, Dnpep, Cdhr5, Esd, Cbx6, Cdipt, Gars1, Cstb, Serping1, Mrfap1,
Atp5f1a, Ybx3, Nit1, Col6a3, Cdk19, Eef2, Aadat, Sptbn1, Tubb4b, LOC103690178, Cnppd1, Anapc5, Ip6k1, Fam98c, Sypl1, PTHR1, Nek9, Snn, Mllt6, Lamp1, Tm9sf2, Gspt1, Pacc1, RGD1563521, Etfb,
St3gal6, Psme4, Ppp2ca, Gnb1, Cep120, Wdr1, Emc3, Rps8, Cops6, Clta, Csde1, Apoe, Cndp1, Dync1li2, Rbm39, Chd7, Eps8, Rps20, Pyroxd2, Sdf4, Hspa8, Mpp1, Mgp, Tmed9, Dnajc9,
Son, Ethe1, Smpd1, Napa, Nomo1, Retsat, Notch2, Mpnd, Hsd11b2, Tmem183a, Ibsp, Psmd2, Rbbp7, Thnsl2, Cxcl12, Chd1l, Cxxc5, Hspa5, Vps9d1, Coa5, Atp1b1, Rpl23, Cops4, Lad1, Myh9,
Samm50, Tnpo3, Igfbp5, Ptpn11, Hypk, Mgst1, Ctsl, Rufy1, Rbpms2, Prkd3, Taldo1, Plbd2, Pgam1, Aifm1, Slc12a2, Nherf1, Cpne3, RGD1564906, Ccni, Copz1, Akap17a, Gp2, Ints14, Commd8, Serbp1,
Fbxw5, Mgat4b, Ndufs7, Hmgn1, Pxmp2, Ndufa3, Atp5f1d, Pcbp1, Rhcg, Trim28, Septin4, Copb2, Cib1, Guk1, Srrm2, Sumo3, Use1, Rpl12, Clcnka, Rps3a, LOC690109, Cd74, Cux1-ps1, Eif3h, Fbxo9,
Plpbp, Slc6a18, Rere, Ndufb7, Eif5, Ldhb, C13h1orf116, Rnf19a, Gpat4, Acss2, Adam15, Mtarc2, Cox7a2l, Fahd2a, Rbis, Rps6, Camk2n1, Kcna2, Rreb1, Cyp2e1, Nop53, Diaph1, Hk1, Cmtr1, Psmb3,
Rnps1, Echdc2, Nudt4, Fhl1, Mtmr6, Med25, Xylb, Lmbrd1, Odc1, Pitpnb, Dab2ip, Atp5f1c, Bex3, Grn, Oxa1l, Rab29, Tpt1, Cyb561, Rock2, Tmem147, Wdfy1, Grhpr, Afg3l2, Ankmy2, Agrn,
Sert1, Rpl29, Fam120a, Stmn1, Ythdf1, Cryab, Ldha, Atp5mc3, Nudt16l1, Fth1, Rtl8a, Zeb1, Slc25a10, Zfand6, Mrps12, Nisch, Cdh1, Fam20c, Cx3cl1, Ppp1r14a, Ppp1r1b, Cic, Sft2d2, Kiaa1191, Ap2m1,
Pbld1, Pmm2, Ndufb5, Gclc, Sod1, Wbp2, Rhbdf1, Slc6a8, Ndufb10, Pts, Rbm8a, Msh2, Aldh6a1, Acaa1b, Psmd4, Sptlc1, Mif, Lrpap1, Spp1, Osgin1, Lypla2, Cox18, Slc22a2, Srsf5, Nat8f3,
Acaa2, Wfdc2, Ubr7, Tspan3, Mrps35, Atp2b1, Lman1, Plcg1, Msrb1, Trappc1, Bnip3l, Xpo7, Pcbp4, Mogs, Wbp1l, Lhpp, Anapc2, Dusp3, Spats2, Tln1, Gstt3, Umod, Nap1l4

Down-regulated or lower (252):
Acsl3, Acta2, Adamts1, Adora3, Ahcy, Akt1, Amacr, Anp32a, Anpep, Anxa1, Apcs, Apoo, Arf4, Arl6ip5, Aspa, Atp5mc1, Atp5mc2, Atp5mf, Atp5pb, Atp5po, Atp6v1f, Baat, Babam2, Banf1, Bkgd,
Bmal1, Bola3, Bri3, Bsg, Btg2, Bzw1, C10h5orf15, C1qa, Calb1, Calm2, Calml4, Canx, Ccdc126, Ccl2, Ccn2, Cd63, Cdc42, Cebpd, Cept1, Ces1c, Cfl1, Chchd3, Chmp5, Churc1, Cltrn,
Cmbl, Cmpk1, Cnn3, Col4a5, Comt, Cox14, Cox5a, Cpeb4, Crym, Cth, Ctsh, Cyb5b, Cyp4a8, Dcxr, Defb1, Dennd5a, Depp1, Dhtkd1, Dio1, Dlat, Dnajc15, Dpp4, Dpp7, Dram2, Dstn,
Dus1l, Dusp7, Eci3, Emcn, Enpep, F3, Fat1, Fbp1, Fkbp1a, Folr1, Fos, Fxyd2, G0s2, G6pc1, Gadd45a, Gal, Galnt11, Gatm, Gchfr, Gclm, Gdi2, Gfm1, Ghdc, Gldc, Glod5,
Gnpnat1, Gsta3, Hacl1, Hadhb, Hao2, Herpud1, Hmga2, Hoga1, Hprt1, Hrg, Hspe1, Id3, Idh3g, Ifrd1, Inhbe, Irf2bpl, Jun, Junb, Kdm5b, Khk, Lactb2, Lamp2, Ldhal1, Lyz2, Maf,
Mag, Map4k3, Mcrip2, Mdh2, Mmp2, Mpc1, Mpst, Mrpl15, Mrpl53, Mrps33, Mrps5, Msmo1, Mtch2, Mxd4, Ndel1, Ndfip1, Ndrg1, Ndufb11, Ndufb8, Ndufs2, Nedd4, Nek7, Nipsnap1, Nlgn2, Nnt,
Nptxr, Nr1h4, Nt5e, P4hb, Pabir1, Pah, Papss1, Pcca, Pck1, Pdcd6ip, Pdzk1ip1, Pecr, Pfdn1, Pgk1, Pgrmc1, Plat, Plekhb2, Pnrc1, Pnrc2, Polr2f, Popdc2, Ppa1, Ppp1ca, Ppp1cb, Ppp1cc,
Ppp4r3a, Prdx1, Prdx2, Prpsap2, Prss8, Psmb7, Psme1, Psph, Rab5if, Rarres2, Rbp1, Retreg1, Rfk, RGD1561181, RGD1565157, Rhoa, Rhoc, Rpl10, Rpl39, Rpl6, Rps10, Rps11, Rps15, Rps17, Rpsa,
S100a4, Sar1b, Sars1, Sc5d, Scn4a, Scoc, Sdcbp, Sdhd, Selenof, Selenop, Selenow, Sephs1, Sephs2, Serf2, Shmt2, Slc16a1, Slc22a12, Slc25a25, Slc25a3, Slc25a4, Slc27a2, Slc37a4, Slc38a2, Slc4a4, Slco1a1,
Spp2, Suclg1, Tacr1, Tagln, Tfrc, Timm23, Tmed2, Tmed7, Tmem252, Tmlhe, Tpm4, Tsc22d1, Tspan12, Tuba1b, Txn1, Txnip, Tyrobp, Ube2b, UGT1A6, Uqcrc2, Vdac2, Vmp1, Vps29, Vps51, Zfp354a,
Zfp36, Zfp36l1
